CDK9 knockdown 96h HEPG2
Homo sapiens, Enrichr library L1000 Kinase and GPCR Perturbations

Set type: genes differentially expressed after knockdown, knockout, mutation or overexpression of the named gene
Resource: https://clue.io/

Up-regulated or higher (300):
ABCB11, ABCC8, ABCG1, ABHD18, ACOXL, ADAMTS6, ADCK2, ADGB, ADM2, AFAP1, AFF2, AFF3, AGAP2, AKAP5, ALOX15, ANKMY1, ANKS1B, AP5Z1, APOL3, ARB2A, ARFGEF2, ARHGAP4, ARHGEF11, ARSA, ART4,
ATF3, ATF7, ATG4B, ATN1, ATP2B3, ATXN3, ATXN7L1, ATXN8OS, BIRC3, BRD9, BZW2, CACNA1G, CALCR, CAMKK2, CAMP, CAPN10, CARD14, CASP8, CASS4, CBX2, CBY1, CCDC33, CDH20, CDON, CEP164,
CFAP45, CFAP46, CFAP68, CFLAR, CHP2, CHRNE, CIITA, CLEC4A, CNR2, COL16A1, COQ8B, CPEB3, CT55, CUL9, DCC, DCHS1, DCHS2, DEPDC5, DHODH, DKFZP434C153, DLGAP1, DRD2, DRD4, DRICH1, DYM,
DYNC1LI2, EFCAB6, EMX1, ENGASE, ENTPD3, EPB41L5, ERN1, ETV2, ETV6, EZH1, F9, FAM224A, FBXO2, FBXO4, FBXW4P1, FGF4, FGF8, FLII, FLJ11292, FMO6P, FOXD3, FOXN3, FZD9, GABRR1, GALR1,
GALR2, GARNL3, GEMIN6, GFER, GML, GNB1L, GON4L, GPR137, GPR157, GPR52, H2AC11, HACL2, HAND1, HESX1, HLA-A, HLA-DOA, HR44, ICE1, IFNA14, IFNA2, IFNA8, IFNGR1, IL22RA1, IL3RA, INPP5B,
ITGB1, KCNE1, KCNH4, KCNJ13, KCTD17, KIF25-AS1, KLF15, KLF17P1, KMT2A, L3MBTL1, LATS1, LDLR, LIMD2, LIN37, LINC00342, LIPC, LOC100127886, LOC100287590, LOC100505960, LOC100507164, LPIN1, LYRM9, LZTS1, MAG, MAP3K10,
MAP3K6, MAPK8IP1, MASP2, MBD3, MIP, MLL4, MLNR, MOCS3, MPIG6B, MUSK, MYH14, MYO7B, NAG18, NBPF10, NEK11, NME6, NOTCH1, NPIPB3, NPR3, NPY2R, NR2F6, NRDE2, NSDHL, NSUN5P2, NUP54,
OGFOD2, OGFR, OR1A2, OR2B6, OR2F2, OR2J2, OR2S2, OR3A2, OR51E2, OR6A2, ORAI2, P2RX6, PAPOLB, PAPPA2, PAX3, PCDH11X, PCDH11Y, PCDHGA11, PDCD1LG2, PDE10A, PEX5, PFKFB2, PILRB, PLA2G2E, PLA2G2F,
PLA2G6, PLEKHG3, PLIN2, POFUT2, POGZ, POLDIP3, POLR2J4, POU3F3, POU5F1P4, PPARA, PPIAL4A, PPP1CB, PPP1R12B, PREX2, PRICKLE3, PRKAR1B, PTMS, RAB13, RABGAP1L, RAD21L1, RAPGEF1, RBFOX1, RBM17, RFPL1, RFX3,
RHBDL1, RING1, RINT1, RNF185, RPH3A, RPL15, RRAD, SCAPER, SEMA6A, SETBP1, SH3BP2, SHBG, SHOX2, SIAH1, SIGLEC5, SIGLEC7, SIX2, SLC1A3, SLC6A5, SLC7A4, SNTG2, SOCS1, SOX3, SPATA1, SPICE1,
SPTLC3, SQSTM1, ST8SIA3, STATH, STK4, SUMO3, SUOX, SUPT7L, TACR1, TBCD, TFIP11, TGFBR1, THBS3, THRA, THTPA, TIAM2, TMEM212, TMEM259, TMEM94, TMOD2, TNR, TRIM15, TRMT44, TTBK2, TTLL1,
TUBA3C, TWIST1, USP27X, WNT3, WRN, WSCD2, XIAP, XYLB, YPEL1, ZFHX4, ZNF112, ZNF135, ZNF157, ZNF208, ZNF287, ZNF334, ZNF44, ZNF440, ZNF562, ZNF749, ZNF780B, ZNF79, ZNF81, ZNF862, ZNRD2

Down-regulated or lower (300):
DERL2 GTF2H5 HSF2 PUS7L TMPO UGGT1 CLN6 TTLL5 PIGP TYRO3 TFG AVEN NCBP1 HPS5 CDC23 CPSF6 TMEM243 CACNA2D3 UFSP2 AOC3 ZNF248 STAG3L4 SRRM1 NET1 TIPIN
HDDC2 RSL1D1 MYLK3 GOLGA7 SEC31A TPM2 IRF8 RHOG PRPF40A ST3GAL5 KDM3B MGST2 H2BC11 ENTPD2 CDK5R1 FBXL5 INCENP CAMK2G ITSN2 NCAPG2 PTPN18 BRCA2 DNAJC8 PCMT1 RNGTT
C14ORF56 BAZ2B SRSF4 NAA16 GREB1L AASDHPPT NUP188 HNRNPU S100A4 GHR FEM1B PTGER2 ENDOU DIXDC1 RTN4 ROR2 RIPPLY3 SPOUT1 ZMYM4 PISD LIPG ACACB CLCN5 APOOL CCNK
CD38 FBXL2 RPS6 RPL21 KRT37 COMMD9 IZUMO4 OR7E36P MED27 TSC22D2 NGRN CRYGC PRKRA RREB1 COX7C PIMREG TYMS CIAPIN1 MYL6B NUP160 INTS6 EIF3J GOLGA5 PIGQ CLTB
CNTNAP2 SEMA6C KPNA1 SELENOT TIPARP GDF15 CSTF2 USP39 RRM1 CDC27 MERTK PCF11 SLC23A2 RABEPK PPP6C XPA ARK2N LIMK1 ANKRD26 IKBKB C6orf120 TJP1 DHX8 DR1 GINS3
DAP3 TMEM39A PDCD5 BMPR1A KLHL4 EDRF1 PAX5 CDKN2AIP BBS4 POLE2 ULBP2 PDE3A ICOS KREMEN2 TBC1D10B CTCF NIF3L1 SLC19A4P ARMC7 ACTR2 DOC2B LY86 ALKBH1 RABGGTB STOML2
AATF ROM1 PIP5K1B DUT SLC35E2A PAF1 PTBP1 MED8 ARCN1 CCT8 CSTF1 MED4 RAB27A PSMG2 N4BP2L2 NUP210 FNDC8 EIF5A2 MKLN1 TOR1A RAP1B TMEM242 HMGN1 SHTN1 LOC79999
PANK4 PPP1R3D VRK1 FGF9 CORT SPN LIN7C LOC100507424 PAK6 SAFB2 COIL RTCA ITPKA EPB41L1 CAND1 NUBP2 TGIF1 TUBD1 LRRC8E RANGAP1 CRNKL1 ATP10A NUFIP1 SLC9A6 COQ6
CDKL2 HHIPL2 CCT5 CD19 NSUN3 PICALM UGGT2 SLCO1A2 ZNF106 KIF18A HCFC1 SPTLC1 CSTPP1 AKAP7 TJP2 TP53BP1 ZC3HAV1 KANSL2 STMN1 DEPDC1 HPF1 NUDT21 BRF2 LAMTOR5 HNRNPH3
NDUFAF3 MCCC2 LRP8 APOBEC1 ABRAXAS2 TYW1 TRAPPC4 TEX2 METTL1 PPP2R2D CCDC70 BNIP3 SMYD5 CD72 NOS2 B4GALT2 NPAS1 MTARC2 CDK13 PPP1R2 PHB2 COX11 BORCS8 PDXDC1 BTN1A1
RSRC2 SNTB2 EXOSC2 PRKAG1 PASK RAN MSH3 SLC12A8 GALNT14 ORC5 DNAJC9 LLGL2 PGAP2 MSH6 RPL7A WNT8B ABHD10 GCFC2 CELSR2 BCKDHB ABCF2 DEXI TIMM8A RNF8 BRCC3
SH3TC2 NUP62CL ACVR1 CYLC1 RANBP6 GPR45 PKP3 TRAPPC14 SNX5 RBM23 PROSER1 URGCP VPS33B PAK1IP1 OR1F2P SLC25A21 MBOAT2 RBBP4 MRPL48 RNF167 KIF20B TMEM248 RPLP0 SPAG7 FIRRM
